# HDGFL3

Organism: Homo sapiens
Source: Harmonizome dataset LINCS L1000 CMAP CRISPR Knockout Consensus Signatures
Set type: gene perturbation
Association: gene-gene associations by differential expression of gene A following perturbation of gene B
Measurement: gene expression by L1000 assay

HDGF like 3 (NCBI Entrez Gene Database, 50810)

Increased expression (250):
BMP4 CA2 ASS1 SST CPA3 CXADR IFIT1 FLRT3 CFB DEFB1 S100A10 ADM DNAJA3 REG1A SLC4A4 LSM5 AQP3 RXYLT1 ISG15 CCNA1 CRABP2 PLK2 SERPINB1 IFI6 RGCC
ZIC1 VAMP8 STX3 CYB5A H2AC6 AK4 CLC RHOBTB3 FOLR1 GATM TLK2 METRN NPTX2 EIF1AY IFIT3 CST1 CP KLK5 RNASE1 H1-2 PDLIM1 SOCS2 H2BC5 CRYAB PLAAT3
S100A8 KDM5D RAB11FIP2 TGFB1 TNFRSF12A ENPP2 KLK10 PDIA5 GSTZ1 IGFBP2 DIPK1A KRT23 KRAS CHRM3 PPP1R3C REG3A PPP2R3A TNFSF10 HBD HILPDA F3 NUDT9 TUBB2A RAB17 SCAND1
FST NUDT4 CCL15 CLEC2B GPC4 ARHGEF3 IFITM1 FGFR3 MPO MST1 ZNF91 CLTB CFI BTG3 BBOX1 NEAT1 SOX9 S100A9 ANXA1 CST4 ASPA PPA1 EIF5A RTN2 PLAAT4
AOC1 SELENBP1 PDP1 MYRF TCTA CDKN1A BPHL IFITM3 ENPP4 PHLDA2 GSTA1 HSD17B2 SCARB2 CTSE EVI2A SUPV3L1 RBM34 SLC2A5 LAMP3 GPNMB MAPK6 DDX3Y IFI44 SPINK1 FGF9
S100A2 CTSD CA4 TGFA KRT8 GRB7 LYPLA1 GALNT6 MOSPD1 JUND SULT1C2 RPS27L IPO13 IFITM2 ST6GAL1 CALB1 L1CAM GJA1 LMO3 COPS7A EFNA1 DEPTOR SERTAD2 MRPL57 BHMT
RCAN2 PLPPR1 NHERF1 ALPL GUSBP3 SLC37A4 SPATS2L INHBB PTGS2 TMEM87A CCK UGT2A3 CYP17A1 RNF128 MMP1 HK2 MGAM ENC1 BAMBI DACH1 SELENOP PDHX IFI44L AP3S1 CITED2
KAT2B ZNF430 ELANE ASRGL1 CHAC1 STMN2 LAGE3 RAP2A ITPRID2 SLC22A4 AIM2 PXMP4 C21orf91 MS4A3 CHI3L1 CPB1 APOA1 SNAP25 EIF3H SSBP2 MAOB SMYD2 MKNK1 BMP7 RSL24D1
PMP22 DNAJC22 PRG2 TLR3 ERBB4 STAM PTPRZ1 METTL5 CD40 DDIT3 KLK7 IRF7 TRIM36 HINT1 SFTPC TMEM70 ST3GAL6 NTAQ1 THOC7 AKAP8L KLK11 NFU1 ALDOB PDGFA UMOD
ARHGEF28 ALAS1 AZU1 KRT10 AKR1C3 EMX2 PFDN4 MVP H2AZ2 NPRL2 CARMIL1 TXNDC9 SERPINB8 EPX OSBPL10 CDC42 MMADHC SOSTDC1 GLUL IDO1 TCEA1 FZD5 PAX6 CRIP2 CXCL10

Decreased expression (250):
SFRP1 SFRP4 DLK1 FABP4 ISLR PDGFRL TFF1 FBLN5 IKZF1 MAP7 CCN2 COL15A1 HDGFL3 HMG20B COL14A1 FBN1 IGF1 LCP1 SRPX GNG11 SCGB2A2 NID2 CIAPIN1 TBX3 TFF3
OGN MYBPC1 TXNIP RNPS1 ADIPOQ KANK2 NOTCH2 NTRK2 ANO1 TXLNA PSD3 MAP3K5 HOXC6 SLC39A6 PTGIS ERBB2 COQ8A TCF4 ADCY3 AMIGO2 RFC5 PBX1 CILP TCIM TGFB1I1
THBS4 PTGER4 IGF2BP3 PIK3C2B VWF PLIN1 XIC MPRIP GABRP IRS2 CNOT1 ETS2 SIDT2 ITM2A ATP2A2 FMO1 ABCG1 KRT7 TSPYL5 G0S2 CDKN2C MLXIP INPP5A AGR2 GZMA
SVIL CCNA2 S100P AKAP13 ADH1B NFATC3 CCL19 GREB1 GZMK CSGALNACT1 PBK SCG5 TLE4 SDC2 OPN3 SOBP SRGN PDE2A LAMA2 ITK MFAP5 ACSL1 COL6A3 VCAN MGLL
RAB21 EGFR CXCL12 GNG12 CTSK DPYSL2 ALDH1A2 PAX5 LAMB1 CHRDL1 ARHGEF40 SVEP1 NR4A1 PCDH9 SPG7 ANK2 LTBP2 RASSF2 NBL1 NLGN4X PLCB4 MEOX2 POU2AF1 COL1A1 SOD2
DPT PTCH1 FHL1 SORD CXCL13 AKAP7 ASPN COL16A1 PDGFRA MYH10 TNFRSF10B IGFBP4 SLC24A3 KRT15 CEACAM5 HOPX LDB2 CD163 POSTN PTK2 OLFML1 CRISP3 AOC3 TTN WASHC4
ICAM2 FGR GCH1 MOCOS TBCD KRT81 KCTD12 NCOR1 DLG5 DENND2D PHLPP1 ASCL1 MFHAS1 MEOX1 SAMD4A ADCY7 FMO2 PDE10A LHFPL6 DHRS2 KLRK1 POGLUT2 LPAR1 EMP1 XPO7
MLEC SF3B3 RBM26 MB COMP PLXNC1 ID4 LY75 CXCL5 RBPMS ZCCHC14 LIPG RPS6KA2 DOCK10 EFEMP1 BTBD3 MFSD12 SERPINE2 CYTH1 ATP6V0D1 FTO PIP PLCB3 PER1 AEBP1
GALNT11 TSPO CLDN3 COL1A2 TNFRSF1B CCL8 GNA11 BLTP2 TNXB RARRES1 MFAP4 SYNE1 TACC1 PROCR HLA-DQA1 MGP NT5E MYO1D NEK9 PYGB COL5A1 CPM SKI PCGF2 IL32
ADARB1 N4BP2L2 PTPRN2 DYNLL1 COL3A1 NR2F2 TAGLN GOT2 FSTL1 SIPA1L1 SIK1 ZNF516 RELB QPCT TRRAP RASA4 CCL5 PSAT1 MACROD1 GINS3 PEG3 DEGS1 PDLIM2 DDX10 C1S

Link: https://ncbi.nlm.nih.gov/gene/50810
